ZNF165 (DataSet_03_289)
Homo sapiens, KnockTF

Method: differential expression after knockdown or knockout of a transcription factor or cofactor; direction is not given

Most changed genes, in the source's order (500):
LYPD4, CEMIP, RNASE2, IL1R2, TNFSF18, MAN1A1, BTF3P11, APOOL, G0S2, NDUFB5, ADAMTS12, PRKG1, TREH, KRTAP2-1, DDAH1, CYB5R2, PRAMEF11, HTN3, CXCL12, LIPA, RDX, MIR24-1, ESM1, SNORD20, PIRT,
SLC6A17, RNASE2CP, GSTA1, SLC43A2, SLC44A2, CRISPLD2, SLC4A10, RRAGD, HLTF, OXSR1, OR2T35, TYMSOS, EFEMP1, SNAP23, IGSF5, RP1, SIX6, PTPN22, MBNL2, F3, CCDC39, UBA3, MTMR11, TRHDE, ARHGDIB,
VCAN, OR8H2, STK38L, ZNF738, KIAA1191, BEX1, IGF2BP1, TMEM144, PGM2, PRIMA1, ZNF847P, CIMAP2, TRMT10B, NCEH1, FRG2, CASP7, OR5K2, MED20, SHC3, SLC4A8, MIR1-1, ATRX, SERPINA12, KRTAP2-4, SLC39A2,
FHL2, SNORA14A, BIN3-IT1, ACVR1C, COLEC12, PLSCR4, PPARGC1A, TRO, ZNF433, POTED, LIMA1, NEK7, GPR137C, WNT5A, PDE5A, HK2, BSPH1, DAB1, AIM2, MYO1H, GPLD1, TNFSF13B, GDF15, NFIX, GPCPD1,
JAZF1, MMP1, TMEM212, SGPL1, RRS1, TNIK, IFI44L, GNLY, PSORS1C3, CCDC43, MRS2, MOS, LRRC55, CA9, ACOX1, NECAP1, DUT, LMLN, GJB2, MMP3, TMEM254, DPY19L1, CERK, FBXO45, HTT,
POLR3G, TIMD4, SGPP1, B3GNT5, OR6C75, ADAM12, MATN3, H3C12, TMED2, NR2F1, MND1, CHSY1, CARTPT, CLDN12, ME2, RAB5C, CDH18, CNGA2, TBC1D4, KCND3, ACTMAP, TSPAN15, NEK11, MIA2, SLC36A2,
ASCL4, PITHD1, SLC2A3, RORB, CYBRD1, NMRAL2P, ZHX2, SLC16A13, OSBPL8, HAO1, SCML1, GRM3, ABCA3, SLC5A3, FAM217B, JAM2, OR4X2, ANKRD29, TMPO, PCSK5, PI4K2B, UAP1, KMO, MAP4K1, CAPN5,
UBE2V2, ZNF850, ELOVL4, MET, GRIA3, POLE3, SNX12, SEMA3D, GAPT, TSLIG3A, ARRDC1, SLC66A3, DAP, IMPG1, PPIL6, CRIP2, ANGPTL2, ZNF257, CCL5, MST1R, ZNF844, TEX13B, DUXA, RAB27B, EGR1,
EMD, TRIM61, LBR, ADAMTS3, ZNF682, CCDC102B, FAM86DP, SETD7, ZNF382, SPAG17, SPANXB1, NID2, AMZ1, PLBD2, BACE1, PKD2L1, PTPN1, IL1B, DPYSL3, GPSM2, SLC35D1, GNG2, LRRN4, APLP2, INHBE,
TECRL, EPM2A, LYPD6, PPP2R2B, FMNL1, TUSC2, SMARCA1, MORF4L2, CRH, LMO7, CFAP57, PDCD2, ZNF33B, SCARB2, NSL1, CANT1, BIN1, GAS6, FOXF1, GZMA, GHSR, PRPF4, BEX3, QNG1, RNF38,
A1CF, KATNAL1, ZNF442, RFK, ADSS2, SNORA60, LOC285033, CCDC54, GBP1, TM4SF19, SEL1L, CLCN2, RNF13, AMZ2P1, CRIP1, NUDCD1, ALOX5AP, DIO2, UCN2, HOXA6, STPG1, SYNC, PCLO, CNN2, DNAH1,
PRLR, PGF, PIP, DNAJC28, SLC17A5, HOXC10, GLS, PYCR2, GPR3, OR13C9, LCE3D, AP1M1, MST1, MAGEB10, WNT3A, CXCL17, GNB5, STOM, NME5, SHCBP1, MYLK, CYP1B1, ALDH7A1, GRIK3, ZNF202,
PRKAR2A, CCL2, SWT1, MGC87042, BECN1, CTH, ZNF587, IL31RA, AKT1S1, EPYC, HERC5, ARCN1, ARHGAP36, PCDH19, CITED2, KDM3A, ZNF138, NPL, ZNF208, PANK3, CCNYL1, ZNF570, APOA2, GABRG2, GPR18,
ITGB8, H3C11, AKTIP, MIR137, RHBDF2, MYD88, FAM90A18, TESMIN, ZPLD1, RARRES1, CCER1, ERC1, GABARAPL1, PRTG, TRIAP1, SP140L, SLC66A1LP, LUC7L, MIB1, TTC3, CAB39L, TNFRSF9, VPS26A, ULBP2, MIR98,
ZNF43, UNC80, CAV3, LOC100128288, ZNF695, AREG, GCSAM, TAF13, PDPR, NR2E3, UACA, SLC22A5, MATN1, C2CD2, ZNF85, TMEM158, SCP2, KLHL35, PDIA3, SEPTIN8, CREB3L1, VAT1L, CPA4, SPON2, LCN10,
SGMS2, QPRT, STX12, CPVL, RFX3, C3orf49, CST7, PDSS2, GPR45, MEG3, SYT16, TMEM209, ZIK1, SVIL, ARL2BP, ATL2, GRAMD4, TAOK3, PURB, MEIS3, CA5B, FTO, TLE1, CASP10, LY6D,
SOWAHB, LOC644538, HTR1D, TMEM132E, CUZD1, CDC34, OR6C6, MAP2K1, CLGN, ACSF2, SLC2A4RG, KCNH2, ADGRB3, LMAN1, UHMK1, HR, ANKRD30A, MOB4, IL24, FLI1, LMF1, CLCF1, GM2A, SRR, SLC16A6,
ARHGAP19, CCBE1, PABIR3, ORM1, ASB11, FADS3, NKX2-6, LIMS2, CC2D2A, PASD1, CERT1, SMPD3, PLLP, MAML3, APOL6, TFRC, PLPP3, RNF125, UNC93A, ANKS6, ITFG1, EIF4EBP2, TFAM, PHTF1, CHST9,
RPS6KA3, DRAM2, OLFML2B, ZIC2, HSFX1, SLITRK2, GPR37, CYP2R1, SDSL, NR1I3, SLC46A3, PPDPF, CXCL1, KANK4, SNORA23, EPHX4, SUCO, PDIA3P1, UBE2D1, MPV17L, CARNS1, CYP4V2, ZNF626, LANCL3, ZNF502,
NAT10, LCP1, RPL22L1, TMEM141, BMF, SRSF9, TRMT2B, TIAM1, TNFSF10, CDHR3, METAP1, TIMP4, NEDD4L, FAM9A, TMEM256, PLCB1, SMAD2, EDEM1, ACSL4, ZNF677, SPATA31F2P, DEFB136, PARP14, IL15RA, TRPM4
